CPC014 PC3 24H-geldanamycin-10.0
Homo sapiens, Enrichr library LINCS L1000 Chem Pert

Set type: genes differentially expressed after treatment with a drug or compound
Resource: https://clue.io/

Up-regulated or higher (106):
A4GALT ACO2 ADIPOR1 AHCYL2 ALDH18A1 ALDH1B1 ANGEL2 ANKMY1 AOC3 APOE ARID1A ARMCX6 ARSD ASIP ASL ATP2C1 ATP6AP2 ATP6V0A2 CA5BP1 CACNA1D CAMK2B CAPN10 CAPRIN1 CCDC144A CCKBR
CCNA2 CCND2 CD33 CD3E CD6 CDC14B CDK13 CDKN2A CENPC CLDN18 CMPK1 COPS8 CORO1A CPA2 CPNE3 CTSB CXCL5 CYP2A6 DCTD DKFZP434A062 DNMT3L DSC2 EDA ELK1 EML3
ENPP1 EPHA3 FAM182B FBXO24 FOXN3 FST GADD45A GRK5 GRK6 GTPBP8 H2BC5 HLA-DRA IFI44L IGFBP1 IGFBP6 IGHM IL6ST INF2 IPO13 ITIH3 LAMA3 LEPR LILRA5 MAP2K2 MEIS3P1
MELK MTMR7 NBR1 NCR3 NEU2 NFIB NPM1 NPR2 NPY PAGR1 PATJ PKP3 PLS1 PPP2R5D PRDX6 PTPN21 PTPRC SLC5A6 SMARCA4 TCP11L1 TMEM230 TRAPPC3 WASHC3 ZNF586 ZNF783
ZNF787 ZNF79 ZNF816 ZNHIT2 ZNHIT3 ZNHIT6

Down-regulated or lower (74):
ABHD5 ACVR1 AGER AIMP2 ALMS1 AP1M2 ARFIP1 ARHGAP35 ARID5B ATP2A3 ATP6V0A4 ATRX BLTP1 BMP6 BMP7 CCL19 CCNB2 CD209 CDK5RAP3 CDKN1C CETN3 CHRNA5 CR2 CSPG5 CYP1A1
DAXX DCAF7 DMAC2L DOK2 DUSP4 EED EHBP1 FAM13A FBN1 GAPDH GGCX GPR161 HCN2 HLA-DMA HLF HLTF HS3ST3A1 HSF1 ID4 IFNA2 ITCH LILRB3 LINC01565 LYRM1 MMP2
MVB12B MYBL2 NIPSNAP1 NRIP1 NUP133 OARD1 PLEKHM1 PPP1R7 RFX5 RUVBL1 S100A13 SESN1 SH3BP5 SOX11 ST8SIA3 TCF12 TMCO1 TOP2A TRIB1 UBE2J1 UBE2L6 ZNF839 ZNF84 ZNRF4
